Set: GSE200352_1_v_8_pparg_mouse
Species: Mus musculus (genes given as human orthologs)
Database: Harmonizome dataset RummaGEO Gene Perturbation Signatures
Description: f hf c liver gender female control mouse diet high fat (34 weeks) disease state steatosis vs n ko liver gender male hepatocyte specfic ppargamma 16 weeks high fat diet (18 weeks) followed cholestrol fructose disease state non alcoholic steatohepatitis (RummaGEO, )
Study: GSE200352
Link: https://rummageo.com/term-search?q=GSE200352
Set type: gene perturbation
Association: gene-gene perturbation associations by differential expression of genes across RNA-seq samples from NCBI GEO
Measurement: gene expression by RNA-seq

Increased expression (1070):
AAK1, ABCA1, ABCA2, ABCG1, ABCG2, ABLIM3, ACOX3, ACTR3, ADAM10, ADAM11, ADAM17, ADAM7, ADAMTS4, ADCY7, ADGRB2, ADGRE1, ADGRE5, ADH4, AFDN, AFF1, AFF4, AGAP2, AGFG1, AGPS, AHCYL2,
AIF1, AKAP13, AKIRIN1, ALAS2, ALDH3B1, ALS2CL, AMOT, ANAPC1, ANKIB1, ANKRD50, ANO6, AP1G1, AP2A2, APELA, APOBEC1, APRT, ARF6, ARFGAP3, ARHGAP1, ARHGAP11A, ARHGAP18, ARHGAP19, ARHGAP30, ARHGAP9, ARHGEF2,
ARHGEF5, ARHGEF7, ARID1A, ARL4C, ARL6IP1, ARL8A, ARMCX2, ASAP2, ASCC3, ASF1B, ASPM, ASPRV1, ATF6B, ATG16L2, ATP11A, ATP11B, ATP13A3, ATP1A3, ATP2B1, ATP6V0E1, ATP6V1B2, ATP7B, ATP8A1, ATP8B1, ATP8B2,
ATRNL1, ATXN1L, AURKB, AVL9, AXL, B4GALT5, BAK1, BASP1, BCL11B, BET1, BHLHA15, BHLHE41, BLCAP, BLTP1, BMAL1, BOD1L1, BOK, BST2, BTAF1, BTC, BTK, BUB1B, BZW1, C11orf96, C18orf54,
C19orf33, C1orf162, C1QB, C1QC, C2CD2, C2CD5, C3AR1, C5AR1, C5orf15, C5orf24, C6, C6orf132, C8A, C8B, CAB39, CACUL1, CALHM6, CALM3, CALU, CAMK2D, CAMKK1, CAPG, CAPN8, CAPRIN1, CAPZA1,
CAPZA2, CARD11, CARMIL1, CAV2, CBL, CBLN3, CBX5, CCDC50, CCDC77, CCDC88A, CCNA2, CCNB1, CCNB2, CCR2, CCSER2, CD109, CD180, CD276, CD2AP, CD300A, CD300LB, CD38, CD44, CD48, CD52,
CD53, CD5L, CD68, CD74, CD83, CD84, CD9, CD93, CDC20, CDC42EP1, CDC6, CDCA3, CDCA4, CDCA5, CDCA8, CDCP1, CDH15, CDH5, CDK20, CDR2, CDSN, CENPE, CENPI, CEP170, CEP192,
CERK, CERT1, CFAP52, CHD4, CHKA, CHMP2B, CHRM3, CHST11, CHST12, CIB3, CIITA, CIP2A, CITED2, CLDN1, CLDN2, CLEC12A, CLEC7A, CLIC4, CLIC6, CLIP2, CLOCK, CLPX, CLSPN, CLTC, CMKLR1,
CMTM6, CMTR1, CNN2, CNOT1, CNP, COL5A3, COMT, COQ8A, CORO1A, CORO2A, COX19, CPLANE1, CREB5, CRIM1, CRIP1, CRLF2, CRTC3, CSF1R, CSF2RB, CSF3R, CSGALNACT2, CTNNAL1, CTNND1, CTSL, CTSS,
CTTNBP2NL, CXADR, CXCL16, CYB561, CYB5R1, CYBA, CYBB, CYRIA, CYRIB, CYTH4, CYTIP, DAB2, DAGLB, DBNL, DCAF10, DCBLD1, DCK, DCP2, DDC, DDIT4, DENND2B, DENND3, DENND5A, DEPDC1, DESI2,
DGKZ, DHRS9, DHX29, DIAPH1, DIAPH3, DICER1, DIP2B, DLGAP5, DLK1, DLL4, DMXL2, DNAJC13, DNMT1, DNMT3A, DOCK10, DOCK11, DOCK2, DOCK7, DOCK8, DOK1, DOK2, DPEP2, DPY19L1, DPY19L3, DSE,
DST, DSTYK, DTX1, DTX4, DUSP4, DUSP8, DYNC1LI2, DZIP3, E2F2, ECSCR, EDEM3, EEF1AKMT3, EFNB1, EFR3A, EFR3B, EGFR, EGLN3, EHD4, EIF4G3, ELF1, ELF4, ELK3, ELMO1, ELOVL3, EML4,
ENPP3, ENTPD1, EP300, EPB41L1, EPB41L2, EPHB2, EPHX3, EPS8L2, EPSTI1, ERBIN, EREG, ERLIN1, ERO1B, ESPL1, ETHE1, ETNK1, ETV6, EVA1B, EVI2A, EVI2B, EVI5, EVL, EXOC5, EXT1, EXTL2,
EXTL3, F2R, FAABTP, FABP4, FAM111A, FAM124A, FAM135A, FAM168B, FAM171A1, FAM219A, FANK1, FAR1, FAT1, FBXO28, FBXO30, FBXW11, FCER1G, FCGR1A, FCHO1, FEM1B, FERMT3, FGD2, FGL2, FHIP1A, FHIP1B,
FILIP1L, FLI1, FLNA, FMN2, FNBP1, FNBP1L, FOLH1, FOSL2, FOXM1, FOXN2, FRK, FRRS1, FRYL, FST, FSTL4, FYB1, FYB2, FZD7, G3BP2, GALNT1, GALNT15, GALNT6, GAS7, GATM, GCA,
GCC2, GGTA1, GIMD1, GINS3, GLIPR2, GMIP, GNA13, GNAQ, GOLM1, GOLT1B, GPNMB, GPR132, GPR35, GPR65, GPSM2, GPSM3, GRAMD1B, GRB14, GRB2, GRK6, GSPT1, GSR, GTF2IRD1, GTSE1, GXYLT1,
GZMK, H3C13, HACD4, HCFC1, HCK, HCLS1, HDAC9, HDLBP, HEATR5A, HERC1, HERC3, HERC4, HFE, HIP1, HK1, HK3, HKDC1, HLA-DMA, HLA-DOB, HLA-DQA1, HMGA1, HMMR, HOXB8, HPRT1, HRH1,
HS2ST1, HS3ST1, HSPA13, HSPBAP1, HUWE1, IDE, IER5, IGSF6, IHH, IKBKG, IKZF1, IL10RA, IL17RA, IL18BP, IL18R1, IL1A, IL22RA1, IL2RB, IL4R, IMPDH1, INAVA, INCENP, INPP4B, INPP5D, INPP5F,
INPP5J, INPPL1, INSC, INSIG2, INTS12, IPO7, IQGAP1, IRAK1, IRF5, IRF8, IRGQ, ITGAL, ITGAX, ITGB1, ITGB2, ITPKB, ITPR3, ITSN1, JADE2, JAK1, JAK2, JPT2, KAT6A, KCNJ8, KCNK13,
KCTD12, KCTD14, KCTD15, KCTD9, KDM1A, KDM4A, KDM5A, KIF11, KIF13B, KIF15, KIF20B, KIF21A, KIF21B, KIF22, KIF3B, KIF4A, KLHDC10, KLHL6, KMT5A, KNL1, KPNA4, KPNB1, LAD1, LAMA3, LAP3,
LAPTM5, LASP1, LBH, LCP1, LCP2, LEO1, LEPROTL1, LFNG, LGALS3, LGALSL, LGMN, LIG4, LIMD1, LITAF, LIX1L, LMO4, LPCAT1, LPL, LRCH2, LRFN3, LRRC25, LRRC8B, LRTM2, LUZP1, LY6E,
LY86, LY9, LYN, LYNX1, MACIR, MAD2L2, MAGI3, MAJIN, MAML2, MAN1C1, MAP3K1, MAP3K20, MAP3K3, MAP4K1, MAP4K4, MAP4K5, MAP7, MAP7D1, MAPKAPK2, MAPRE1, MAPT, MARCHF1, MARCKS, MAST2, MATK,
MB21D2, MBD2, MBD4, MBTPS1, MCL1, MCM5, MEF2D, MEGF8, MESP1, MEST, MFSD6, MFSD6L, MGAT4A, MGAT5, MICAL2, MIS18BP1, MKI67, MLEC, MMP12, MMS22L, MOB1A, MOB1B, MOB3B, MOCOS, MRTFB,
MSANTD4, MSI2, MSN, MSR1, MTFR2, MTHFD2, MTMR6, MTR, MYBL1, MYD88, MYEF2, MYH10, MYLIP, MYO1F, MYO5A, MYO9A, MYOF, NACC1, NALF2, NAPSA, NAV2, NCAPD2, NCAPG, NCF1, NCF2,
NCK2, NCKAP1, NCKAP1L, NDC80, NDST1, NECAP2, NECTIN4, NEDD9, NEIL3, NEK6, NEK7, NET1, NEURL1B, NF1, NFAM1, NFATC1, NFKB1, NFKBIE, NHSL1, NIBAN1, NIN, NLRP3, NOD1, NOL4L, NOSTRIN,
NOTCH3, NOVA2, NOX4, NPAS2, NPLOC4, NRAS, NRROS, NSD2, NUDT4, NUSAP1, OAS3, OLFM3, OLFML1, OLFML2A, OMD, ORM1, OSTM1, OTULINL, OXCT1, OXR1, P2RX7, P2RY13, P3H1, P4HA1, PAK1,
PAK2, PAK4, PARD3B, PARD6B, PARP12, PARP4, PAWR, PCDH12, PCDH18, PCDHA6, PCGF6, PCNX4, PCSK1, PDE4B, PDE7A, PDE9A, PDGFA, PDGFC, PDLIM1, PDS5A, PEA15, PGGT1B, PHC2, PHF20, PHF20L1,
PHLDB3, PIK3C2A, PIK3CD, PIK3CG, PIK3R3, PIP4K2A, PIP5K1C, PKIB, PKM, PLA2G4A, PLA2G7, PLAU, PLCB2, PLCG2, PLCH1, PLD1, PLD4, PLEC, PLEK, PLEKHA2, PLEKHB2, PLEKHG1, PLEKHG2, PLEKHM3, PLEKHO1,
PLEKHO2, PLK2, PNKD, PNPLA7, PPARG, PPIP5K2, PPL, PPM1F, PPP1R18, PPP1R9A, PRC1, PRDM1, PREX1, PRKAR2A, PRKCD, PRKG2, PROKR1, PROS1, PRR11, PRR12, PRR14L, PRR5L, PRRC2A, PRRC2B, PRRG4,
PSAT1, PSMA4, PSMD11, PSMD14, PSMD2, PSME4, PTAFR, PTBP1, PTP4A2, PTPN1, PTPN11, PTPN22, PTPRC, PTPRE, PTPRJ, PTPRO, RAB31, RAB32, RAB35, RAB3IL1, RAB7B, RAB8B, RABEP1, RAC2, RAI14,
RALGAPB, RANBP2, RAP1B, RAPGEF2, RARRES1, RASA4, RASGRP1, RASSF10, RASSF5, RASSF8, RBPMS, RC3H1, RCC2, RCOR1, RELL1, RELT, REXO2, RFTN1, RFWD3, RGL1, RGMB, RGS5, RHBDF2, RHOD, RHOG,
RHOU, RIN2, RINL, RNF10, RNF11, RNF144A, RNF145, RNF181, RNF38, RNF41, RNMT, ROCK2, RRAS2, RTN3, RTN4RL1, RUNX3, RYBP, S100A10, S1PR2, SACK1F, SAMD1, SAMD10, SAMD5, SCAF1, SCARA5,
SCIMP, SCX, SDC3, SDCBP, SEC14L1, SEC22B, SEC23B, SEC63, SELENOI, SELENON, SELPLG, SENP5, SEPTIN7, SERINC3, SERINC5, SERP1, SERPINA7, SESN3, SETX, SH2B2, SH2D2A, SH3BP1, SH3BP4, SH3D19, SH3KBP1,
SH3PXD2A, SH3PXD2B, SHANK1, SHANK2, SHFL, SHISA7, SHROOM3, SIGLEC1, SIGMAR1, SIRPA, SKAP2, SKIC3, SLA, SLAIN2, SLAMF7, SLC10A3, SLC11A2, SLC12A6, SLC13A5, SLC15A3, SLC15A5, SLC18A1, SLC19A3, SLC25A17, SLC26A1,
SLC2A3, SLC35D1, SLC35E3, SLC35F2, SLC38A1, SLC41A2, SLC43A2, SLC5A8, SLC6A6, SLC7A8, SLC8A1, SLC9A1, SLC9A9, SLF1, SMAD1, SMAGP, SMARCC1, SMC4, SMCHD1, SMPD3, SNN, SNTB2, SNX18, SNX20, SNX24,
SNX5, SOAT1, SOCS6, SOCS7, SORCS3, SOX13, SPATA2, SPATS2, SPDL1, SPEN, SPI1, SPINT2, SPON2, SPPL2A, SQSTM1, SRD5A1, SRXN1, SSH1, ST3GAL3, ST7, STAT3, STK10, STK17B, STK24, STMN1,
STON2, STXBP3, STXBP4, SUMO3, SUPT6H, SUSD4, SVIL, SYK, SYNCRIP, SYNE1, SYNRG, TAB2, TAGLN2, TARS1, TAX1BP3, TBC1D14, TBC1D5, TBCK, TEKT5, TES, TET3, TGFA, TGFBR1, TGFBR2, THEM6,
THEMIS2, THOC5, TICAM2, TIE1, TIFA, TIFAB, TINAG, TJP2, TLE3, TLE4, TLR4, TLR7, TLR8, TM9SF3, TMEM123, TMEM132A, TMEM167A, TMEM229B, TMEM26, TMEM268, TMEM51, TMEM65, TMEM71, TMF1, TMIGD1,
TMPO, TMSB4X, TNF, TNFAIP1, TNFAIP2, TNFAIP3, TNFRSF11A, TNFRSF1A, TNFRSF1B, TNIP1, TNK2, TNKS, TNRC18, TNRC6B, TNRC6C, TOP2A, TOP2B, TOR1AIP1, TOR1AIP2, TOR3A, TOR4A, TPCN2, TPD52, TPM3, TPM4,
TPMT, TPP2, TPR, TPRN, TPST2, TRAF2, TRAF3, TRAFD1, TRAIP, TRAK2, TRAM1, TRIM2, TRIM44, TRIM59, TRIP11, TRIP13, TRIP4, TRIP6, TROAP, TRPS1, TRPV2, TSHZ2, TSPAN9, TTC7B, TTYH3,
TUBA8, TUBGCP4, TUT7, TXNRD1, TYROBP, UBE2G2, UBE2K, UBE2U, UBXN4, UCHL1, UHRF1, UNC93B1, UNKL, USP12, USP14, USP24, USP25, USP32, USP34, USP6NL, USP9X, UTRN, VANGL1, VASP, VAV1,
VAV3, VCL, VCPIP1, VEPH1, VIM, VMP1, VOPP1, VPS13B, VPS26C, VPS37C, VPS8, VSIR, WAS, WASF2, WASHC2C, WASL, WDFY2, WDFY3, WDR26, WIPF1, WNK1, WNT7A, WWC2, YKT6, YTHDC2,
YWHAZ, ZBTB3, ZBTB33, ZBTB34, ZBTB4, ZBTB41, ZC3H12C, ZDHHC20, ZEB2, ZFAND2A, ZFHX2, ZMAT3, ZMIZ1, ZNF280B, ZNF282, ZNF366, ZNF652, ZNF710, ZNRF2, ZPBP

Decreased expression (1154):
LYRM9 GPR27 PRPF8 MRPL9 RAPGEF1 NMNAT1 GOLIM4 NDUFS5 RMDN1 MRPL37 KCNC3 PROX2 CR1L SDHD NDUFA1 SFT2D1 SHPK DPYS RECQL4 FBXO31 NLRP6 PALS2 HADHA COX4I1 GAB1
GLUD1 YIF1B DBP NBR1 PEMT NDUFA7 SERPINF2 NDUFS1 CALCOCO1 SYAP1 MYO19 MTSS1 RSRP1 RAG2 DRAP1 GEMIN2 SFXN1 TM9SF2 CLPB PNPLA2 COX7C N4BP2L1 RGS20 GGA2 SMIM20
ATP5F1B HSD11B1 HOGA1 ACADVL COL27A1 IL6R ATP5F1A ZNF512 GABARAPL1 HLF GATC AGFG2 SLC46A3 ATP5MC3 DNAJC15 TSC22D3 ETFDH TRAK1 DMGDH FMO4 ALB RNF128 ARPC1A FN3KRP PFAS
SLC17A2 ATP6V1E1 MYLK SLCO2B1 MBOAT7 GNE EEF1D C8orf88 ALAD DOCK9 CRCP SLC46A1 RASGRP2 PLPPR2 RXRG TMEM59 TGFBRAP1 SLC25A11 APOM RAF1 ITIH1 SH3GL2 GPS2 RPP14 HAO1
AK4 A1CF DDX5 MPZL2 NMRK2 IMPG2 AZIN1 PITPNM2 PRKAG2 L3HYPDH FAM234A IMMT PCBD2 SEMA5B ANAPC13 TEDC2 GRB7 CCDC85B PCSK4 POR GANC LRFN4 PAQR7 BFAR VPS25
AMT NDUFA2 ASPA PGPEP1L CFAP77 USP2 NDUFA3 NDUFAF1 SARDH TMEM53 RSPH4A AHSG VEGFA NMRK1 RPL3 MRPS9 KLKB1 PSMB10 CPSF4L FLCN RAB8A NOL4 NR1D2 C1orf105 SAP130
SLC25A21 ZCCHC24 NDUFA11 TYSND1 MRPL51 DDO MRPL53 CIAO3 ARRDC4 PHF19 MASP2 MTARC2 ACADM CMC1 COL18A1 DELE1 TPST1 SQOR LETM1 ST3GAL5 DGKA LINGO4 HACD3 HSD17B8 SLC25A20
ST13 MRRF PEX6 NDUFB7 NUDT9 TRIM28 RPS28 NTAN1 HERPUD1 CIART FIZ1 GYPC ACAD10 DMRT2 ACOT8 SF3B2 CIDEB CENPX TCF24 VPS28 CSNK1G2 TXNDC12 SWI5 ABHD11 TIMM21
ANPEP SIRT3 DNAJC30 ACSL1 ALAS1 GOT2 CABCOCO1 KATNAL1 SDHC H2AC19 OXA1L GLOD5 AFG3L2 SLC2A9 TPM2 NFIA NDUFB4 PREP ADI1 OPTN PCBD1 MAP6 MROH2A S100A13 CXCL12
NGEF ACSM3 MAP1LC3A RPL9 RGS16 PTP4A1 BKGD HYAL1 FLAD1 UCN IL15RA GRK4 KGD4 ARL6IP4 ADPRM SCRN2 ACOT13 PER1 COMMD9 ANAPC11 SOD2 SLC22A5 RFK TRMT2B COX6B1
RNF170 LAMTOR4 HMGB1 NAXD RAD51B SKP1 PMM2 ABHD14B SYDE2 LPIN1 PDCD6 CDADC1 PEX14 PIGX OSGEP APEH CDX4 DHX40 TTI2 MRPL41 ATRAID COX8A TMEM259 LMF1 HADH
TMEM222 NAMPT IDO2 ANKRD16 AFP NMT2 UQCC1 COX6C CYP46A1 RIDA CUX2 IGBP1 ECI2 UQCRC1 PCP4L1 UQCRH ATG3 MPC2 LIMS2 PROZ ATL2 TRIM24 TAFA2 UQCR11 PCGF1
TSR3 NADSYN1 TEF RIOK2 GTF3A TTR FRAS1 ABCD2 SLC16A2 GPN3 CLK3 NAA38 POP1 CSRP3 GOLM2 PIGR AUP1 DGAT2 ELL SIAH2 MARVELD1 AAMDC CRAT CBR1 SPRY4
CA5A PXMP4 MAOA PTS RABGGTA TMEM220 PCBP2 SURF1 SLC39A5 PPP1R1B SIRT7 PON1 ADIG ZNF354B PCTP SCLY ACO2 RAPGEF4 CTSZ LMTK1 AIG1 AZIN2 OR52H1 CLMB IFT46
EIF3K KLHDC7A YIPF3 KPTN PRDX2 NIT1 VAMP2 SLC12A9 MMUT PEX16 CREB3L3 CCDC137 HMGCS2 STK35 TPPP AGAP3 PEX7 GRIN3B PCK1 MRPL48 HECTD3 MPST CFI CHUK PHACTR4
POLR3A PCSK6 PRDX4 PTGR2 CLYBL SDHAF2 TST PAFAH2 COA8 CAMK2N1 SLC37A4 SLC10A1 DECR1 SIPA1L2 SLC38A6 CDKN1C CENPV OSBPL5 SLC16A5 SPAG4 SFI1 ACOT12 TMEM208 CYB5R5 NT5E
MS4A12 COX7B C12orf57 GALK1 ULK1 PNPO FTCD CIPC SFXN2 CFAP36 CD99L2 VNN1 NDUFA5 FAM117A SLCO2A1 SAP30L TIMM13 POLDIP2 GRPEL2 CHCHD2 SRSF5 BIK DECR2 LYPLA2 FETUB
MGST3 DHDH TMEM9 GPD1L GLRX3 AIFM1 CHD3 HSD17B6 TDP2 CASP6 ACADS ECHS1 WNT5B HJURP SHMT1 CMTM8 PPARGC1A ZBTB44 CCDC62 TXNIP MICOS13 EBF4 AGT TCN2 FMO2
TAPT1 ST8SIA3 MFSD1 GUCD1 TOR1A ANKS1A ECH1 FKBP5 MPG DALRD3 SGPP2 TTLL8 PER2 SLC38A4 SNRK PLPP3 GPR137C TEX264 SNAI3 PMM1 AFG1L MMD CNST HDAC11 ACSS3
LRRIQ3 ABCB8 RABGGTB BMP1 SLC27A2 STMP1 IDH3G SEPSECS CTSF CBR4 ABHD6 CRELD1 BDH1 KLHL31 SGTA ATG10 GTF2I EBP IKBKB PPM1M NDUFB10 COX6A1 SLC25A13 SMYD2 TMEM94
ILDR2 ZCWPW1 IGFBP4 SORBS3 PLAAT3 DENND6B NR1I2 RTEL1 MDH2 RPGRIP1 ZNF879 A1BG CTNNBL1 PARL NDUFS2 NME3 MRPL28 F12 ACO1 PHB2 CISD3 DYNLRB1 SERPINC1 MBL2 PHYKPL
CAPN10 C1RL SLC22A23 AGMO SLIRP EEF1A1 MEN1 CYP17A1 NUCB1 WDR45 FAM110C PPP1R16A SORD FAU CANT1 HOMER2 EMC8 RDH14 ALDH6A1 KHDRBS3 CPT2 EDRF1 ETFB VTN ATP5PO
DCAF6 NPEPL1 STARD5 VDAC2 PCED1A ATP5F1D CNNM1 REEP6 KLF10 UQCRC2 SRSF11 OGT ECHDC2 ST3GAL6 EPAS1 C20orf173 NRN1 SVIP ERG28 EEF2 AUH ESR1 CPT1A AZGP1 DCXR
EIF2B1 CA3 MRPL35 ZFP28 TTLL13 KLHL3 MRPL27 NAPRT MCCC2 TOB2 HAO2 MRPL17 FBP1 YJEFN3 CYC1 ARHGAP21 ADH1C MRPS5 PDZK1 TBC1D8 NUDT6 FHOD3 SUB1 RMND1 APOH
ACBD6 SLC31A1 BLTP3B PCSK5 SLC6A13 MTERF3 ZC3H8 APOE MRPL12 TMEM134 GSTZ1 RBP4 RPS27A TMEM256 FGL1 GPAT3 SLC25A47 PTCD3 PCBP3 TM6SF2 GRIK5 DQX1 EIF2A EIF2S3 TXNRD2
TOMM40 GCDH DGAT1 MRPS34 DHRS7 CYP4X1 TUFM ESRRG EDF1 SNX14 MSMP ITM2B NAXE AFM SULT1A1 MAIP1 ATP6V0D2 TOMM5 SMARCD2 SLC35B2 BCL2L13 TMEM50A TTLL10 UBE3B ENPP1
NUDT1 PANK1 ANXA11 C8orf82 TFCP2 EMC10 PTCD2 TLCD2 SHLD2 DIO1 GYS2 TMT1B TMEM63A PTDSS1 MCRIP2 HADHB MRPS26 COPS6 PER3 NOP53 PGLS CHCHD10 GNL1 CYB5A CSMD3
KDM5C GPX1 NTRK3 ADGRG2 TLE2 FOXO1 IDH3A LCAT LIPG SLC29A1 IDH3B CCDC134 VLDLR NPC1 SLC25A32 DPF3 STK38 SUCLG1 ERAL1 TGM1 FN3K SNAPC5 ACAA2 KCNAB2 PSMG3
CMBL FGFRL1 SLC25A5 NDUFA9 PPP1R42 HYAL2 SMIM8 DIDO1 CLASRP BBOX1 CDK18 TMBIM6 NRG4 MRPS17 QTRT2 FLOT2 AIFM2 ANGPTL4 TMPRSS6 MAVS FGGY PLA2G6 EIF4B ABCC3 DUSP12
SUCLG2 GCGR SLC16A11 PEX11G GC IFT52 CNOT12 HSBP1 CNPY3 IGF1 RPS18 MAMDC4 LETMD1 CYP19A1 AGXT TFB2M PPCDC ABHD14A ELMO3 CD81 GRHPR RTF2 SBK1 TSEN15 MAP1LC3B
DCAF8 LECT2 COA6 HMGN2 GAA CDC123 HACL2 ANKRD2 RABL6 RNF167 SERPIND1 APOF TXNRD3 ABHD16A PSMD9 HEXD CPN1 EXTL1 BCAT2 TPRA1 ABCC6 CLK2 PORCN ASB3 CEP68
SPATA45 EMC7 NTRK1 STAU1 ZAP70 DDB2 NSMCE3 ZFAND1 TTC36 RAB43 ALPL SYT3 GLRX5 NDUFV3 COQ9 PRRG2 UMPS STXBP2 SYTL1 HPN BPHL CISD1 UROD DLD TPCN1
IDH2 TM2D2 POLG HIC2 PIGP METTL17 AK2 ECI1 ACAA1 FCGRT MKKS TINAGL1 R3HDM2 MKX NDUFA6 DLST AKAP1 TRPT1 TFR2 SMARCA2 WDR73 SLC27A1 GPATCH11 PPM1A SYP
FBXL4 ISCA2 KLHL21 SERINC1 TXNDC17 ASL IGFALS TCF7 XPA GATB HHIPL1 ERGIC3 ITIH4 ARRDC2 AMIGO2 HABP2 SNED1 METAP1D MAB21L2 PGRMC1 RAB30 CYP2E1 ZWINT RHOT2 UROC1
FAM234B SMIM10L1 ACAD11 UGT3A1 SLC12A7 PIAS4 RHOBTB1 RNASEK COX17 PLEKHG3 GSDME PPP1R3B SYTL4 APMAP RDH5 BRI3 ANAPC5 GPT SLC4A9 MMAA SLC2A8 PRKN MYG1 ABCF1 MAST3
SMLR1 PC DAZAP1 VWA8 ACY1 RPL28 PLA1A PRR14 SPAG7 PCCB REV1 STMN2 GPD2 MRPS35 AMBP SLC16A7 HSF4 SIRT5 UQCRFS1 PEX3 TENT5C GGCX NDUFB9 RLIG1 PEX19
TRPM6 EEF2K ACAT1 PLG EXOSC5 FABP1 BTD RHBDL1 SGIP1 UCHL3 FGF1 KCNK10 BNIP3 TSTD1 LHPP CFB NDUFB11 UBXN6 ENPP2 PIPOX ATP5PB ECE1 DTD1 TFAM CNPPD1
CCNL2 ATP5ME PRLR HINT2 MACO1 ALDH9A1 TSKU SERHL2 NOPCHAP1 DOHH CIAO1 C19orf12 LAMB3 CTCFL KXD1 MTRES1 ATP5PD TMEM201 IPO8 ZNF579 LRP4 C10orf143 ITIH2 NDUFV1 YIF1A
AQP9 COQ10B UBL7 MAT1A LSMEM1 FAM107B NFS1 PGGHG SELENOP MTX1 RBCK1 HMGCL CHN2 CHRM1 FUOM LGALS4 ODC1 NADK2 GCK SLC16A12 NUDC MIA3 HSPA8 STK16 COLEC12
AGPAT3 SLC35A1 ANKH HYCC1 CRY2 ENDOD1 EPB41 RANBP3L TP53INP2 TLR5 IRF2BP1 AKT2 TRIM11 PRKAB1 OGFOD2 ZC3H11A ENTREP2 MTHFS FITM2 SDC2 PRODH2 DPP4 NIPAL1 ACSF3 MCCC1
TIMM8A ALDH2 KLF13 DUSP28 FASTK HTATSF1 GSTT1 APOA1 OS9 RBPMS2 WRNIP1 APBB3 HP1BP3 CCDC167 ZBTB16 KLHL7 NDUFS3 EBPL GUCY2C ZDHHC6 HSD17B4 DAP3 TTC23 MPC1 FOXO3
EXOC7 ACY3 JPH1 ZDHHC4 CLK4 TMEM183A FAM89A MMAB COQ10A KDM6A TMEM128 CCS AGMAT NDUFA10 SMOC1 FMO1 NR1I3 NOCT CLN8 HRG APOA5 CORIN KANK3 RNF169 DISP2
CHCHD5 TNFSF15 YPEL3 CPPED1 GDA FNIP2 PEX11A PWWP3A RORC PDHA1 CRADD UQCRB STARD10 APOA2 PPP1R37 WDR18 TSPAN33 DHODH UBE2B HGFAC NUDT14 CHMP2A RCAN2 HEMK1 DIABLO
CCDC57 KNG1 UCK1 TRMU USE1 LIN7A DENND5B MAOB POLR2B TOMM40L NDUFS4 COX5B QPCT SLC2A2 SUPV3L1 PPA2 UQCRQ BCHE CUEDC2 POLR3GL ZBTB48 NIPSNAP1 CDCA7 MAFF TWNK
SERPINA6 DNAJB6 GAMT DMAC2 NAA60 MTG1 ACSF2 MIA2 RUFY4 PLIN4 METTL26 BCKDHA ENHO PHYHD1 C11orf71 ITPR2 SIK2 MAPRE2 KIF5A ACADL FZD4 ZER1 HGSNAT CRLS1 PAQR9
ETFA ARHGEF26 SLC25A10 CYTH1 FMC1 OXLD1 ACAD8 SLC50A1 MGLL SLC19A2 RPL7 MRS2 PPP2R5A VPS26A PTPDC1 IFT172 SIRT2 CALN1 MCFD2 CERKL SKIC2 PROC HSD17B10 ZNF444 CCNO
SALL1 PLEKHH3 CD1D UBE2G1
